# ajmaline-2899

Organism: Homo sapiens
Source: Harmonizome dataset CMAP Signatures of Differentially Expressed Genes for Small Molecules
Set type: small molecule perturbation
Association: gene-small molecule associations by differential expression of gene following small molecule perturbation
Measurement: gene expression by microarray

Increased expression (100):
ANP32A-IT1 ATG10 ATM ATP10D BCL2A1 BCO1 BLNK BUB1 C4BPA C5AR1 CACNA1H CDADC1 CFAP69 CFLAR CHST1 CIDEB CRYGC CSHL1 CYP2B7P DLC1 DPP4 DUSP1 DYNC1LI2 EMC3 ERBB2
ERCC6 FLJ21369 GABRA2 GINS4 GJB3 GLB1L GNL3L GPR137 GTF2A1 H1-6 HFE HLA-DMB HNRNPM HSPA6 IL11 IQSEC2 ITM2C JMJD6 KCNH2 KIF5A KLHL20 KLHL25 LOC100131532 LRRC37A3 MC2R
MEAK7 MECOM MYL4 NDST2 NEU3 NNAT NR3C1 NRG2 ONECUT2 OR7E156P PACC1 PAK6 PCNX1 PCSK6 PDE6B PGGHG PHLPP2 PICK1 PIK3R4 PLXNA2 POU3F2 PRAME PRAMEF12 PTCRA RALGPS2
RBM5 RBPMS RCAN3 RNFT1 SAG SCGB2A2 SFRP4 SGCG SLC25A30 SLIT1 SMC1A SPTBN1 STATH SYNC TCF4 TEP1 TGFBR2 TIAM2 TNFRSF11A TNFRSF9 TTLL3 ZFP64 ZNF484 ZNF652 ZNF76

Decreased expression (97):
- ABCA7 (ATP binding cassette subfamily A member 7)
- ABCC2 (ATP binding cassette subfamily C member 2)
- ABLIM3 (actin binding LIM protein family member 3)
- AGMAT (agmatinase (putative))
- AMT (aminomethyltransferase)
- APBB3 (amyloid beta precursor protein binding family B member 3)
- BCAS1 (brain enriched myelin associated protein 1)
- BICRA (BRD4 interacting chromatin remodeling complex associated protein)
- C1QTNF3 (C1q and TNF related 3)
- CAMK1D (calcium/calmodulin dependent protein kinase ID)
- CCNK (cyclin K)
- CLDN1 (claudin 1)
- CNNM1 (cyclin and CBS domain divalent metal cation transport mediator 1)
- CORT (cortistatin)
- CXXC4 (CXXC finger protein 4)
- DHRS3 (dehydrogenase/reductase 3)
- DNM1 (dynamin 1)
- DOC2A (double C2 domain alpha)
- EEF2KMT (eukaryotic elongation factor 2 lysine methyltransferase)
- EFNA3 (ephrin A3)
- ERN2 (endoplasmic reticulum to nucleus signaling 2)
- F3 (coagulation factor III, tissue factor)
- FAM110B (family with sequence similarity 110 member B)
- FBRS (fibrosin)
- FBXO31 (F-box protein 31)
- FBXO4 (F-box protein 4)
- FBXO46 (F-box protein 46)
- FOSL1 (FOS like 1, AP-1 transcription factor subunit)
- FOXN2 (forkhead box N2)
- FRK (fyn related Src family tyrosine kinase)
- FUT1 (fucosyltransferase 1 (H blood group))
- GATA4 (GATA binding protein 4)
- GPR143 (G protein-coupled receptor 143)
- H2AC16 (H2A clustered histone 16)
- H4C5 (H4 clustered histone 5)
- HEY2 (hes related family bHLH transcription factor with YRPW motif 2)
- HLA-DMA (major histocompatibility complex, class II, DM alpha)
- HMOX1 (heme oxygenase 1)
- HOXC4 (homeobox C4)
- IL22 (interleukin 22)
- INKA2 (inka box actin regulator 2)
- IPO8 (importin 8)
- KLRG1 (killer cell lectin like receptor G1)
- KRI1 (KRI1 homolog)
- LAMP3 (lysosome associated membrane protein 3)
- LIME1 (Lck interacting transmembrane adaptor 1)
- LOC729164
- LOC730101 (uncharacterized LOC730101)
- LYL1 (LYL1 basic helix-loop-helix family member)
- MAP1S (microtubule associated protein 1S)
- MAP4K2 (mitogen-activated protein kinase kinase kinase kinase 2)
- MAST3 (microtubule associated serine/threonine kinase 3)
- MEFV (MEFV innate immunity regulator, pyrin)
- MPP3 (MAGUK p55 scaffold protein 3)
- MTHFD2L (methylenetetrahydrofolate dehydrogenase (NADP+ dependent) 2 like)
- MYOZ3 (myozenin 3)
- NOS1AP (nitric oxide synthase 1 adaptor protein)
- NRSN2 (neurensin 2)
- OLFML2A (olfactomedin like 2A)
- ONECUT1 (one cut homeobox 1)
- OSGIN1 (oxidative stress induced growth inhibitor 1)
- OVOL1 (ovo like transcriptional repressor 1)
- PDPR (pyruvate dehydrogenase phosphatase regulatory subunit)
- PRSS16 (serine protease 16)
- PWAR5 (Prader Willi/Angelman region RNA 5)
- RELN (reelin)
- RETN (resistin)
- RPRM (reprimo, TP53 dependent G2 arrest mediator homolog)
- RSPH14 (radial spoke head 14 homolog)
- SCHIP1 (schwannomin interacting protein 1)
- SIGLEC15 (sialic acid binding Ig like lectin 15)
- SKI (SKI proto-oncogene)
- SLC43A1 (solute carrier family 43 member 1)
- SLC8B1 (solute carrier family 8 member B1)
- STAB2 (stabilin 2)
- STRA6 (signaling receptor and transporter of retinol STRA6)
- STX1A (syntaxin 1A)
- SYBU (syntabulin)
- TBL1Y (transducin beta like 1 Y-linked)
- TCTN2 (tectonic family member 2)
- TGFB3 (transforming growth factor beta 3)
- TLR2 (toll like receptor 2)
- TMA16 (translation machinery associated 16 homolog)
- TMEM209 (transmembrane protein 209)
- TMEM62 (transmembrane protein 62)
- TNK1 (tyrosine kinase non receptor 1)
- VGF (VGF nerve growth factor inducible)
- WDR62 (WD repeat domain 62)
- YY2 (YY2 transcription factor)
- ZCWPW1 (zinc finger CW-type and PWWP domain containing 1)
- ZNF16 (zinc finger protein 16)
- ZNF204P (zinc finger protein 204, pseudogene)
- ZNF205 (zinc finger protein 205)
- ZNF365 (zinc finger protein 365)
- ZNF639 (zinc finger protein 639)
- ZNF747 (zinc finger protein 747)
- ZNF816 (zinc finger protein 816)
